Gene list: Pharmacological Rora Driven Disorders GSE160327 1
Species: Mus musculus
Database: Enrichr library RNAseq Automatic GEO Signatures Mouse
Study: GSE160327
Set type: genes differentially expressed between conditions of a GEO RNA-seq study

Up-regulated or higher (250):
Gm12671, Syde2, Rps3a3, Gm7964, Zfp979, Frat2, Dcxr, Slc11a2, Flot1, Aloxe3, Bcl2l11, Gfra1, RP23-145I16.3, Smyd2, Vps37b, Pagr1b, GM10800, H2ac5-ps, Mbnl1, Il4ra, Timp1, Ripor3, Sema7a, Lgals3, Gm6736,
Eif4ebp3, Socs3, Ptprj, Ascl2, Nr1h2, Junb, Ptp4a3, Hint2, Adcy3, Tha1, Lilrb4b, GM17420, Emilin1, Tnip2, Grina, Pik3r6, Tymp, Dixdc1, Tab1, H2-Q4, Gatd3a, Mxd3, Dock6, Ddi2, Fbxo21,
Zfp777, Gm4735, Irf2bpl, Gm12715, Zxda, Sdc3, Oplah, Gpsm1, H3c13, Plxna3, Lama5, Mtrnr2l7, Tmc8, Map3k11, Emp1, Gm43302, Gm10443, Gm20431, Ap5b1, Ptpn14, Flywch1, Zbp1, Kremen2, Pik3r5, Gm28661,
AC149090.1, Kcnab2, Gm9790, Pvr, Sall1, Rps6ka4, H2bc4, Dgkq, AI854703, Gm7887, H2ac13, Il21r, RP24-447D19.3, Armcx1, H4c17, Col11a2, Tef, Bax, Ddr1, Msh5, Tjp3, Celsr1, Mt2, Rdh9, Gse1,
Mvb12a, Phlda3, Hmgb1-ps2, Tnfrsf8, Ubxn11, Olfml3, H2ac15, Prrt2, Gm9843, H4c8, Dpp9, Cxcr2, Gm10359, Gm33707, Arhgef10, Igfbp4, Pagr1a, Eva1b, H4c11, Gamt, Gapdhrt, Zcchc14, Rpl15-ps3, H2ac10, Spsb2,
Ccdc85b, 9930012K11Rik, Erc1, Tgm2, Sun2, Borcs6, Stox1, Esyt1, TCTE3, H2-K2, Selp, Mknk2, Rps3a2, Gm15807, Dclk1, Scaf1, Abhd16a, Zfp865, Ctla2a, Trav12n-3, Myo3b, Gm13456, Gpr18, Relch, Ppp1r3g,
Fut4, Castor1, Comtd1, Mtln, Samd11, CAAA01147332.1, Abtb1, Samhd1, Gm9794, H2-Q7, Ikzf2, Il12rb2, Slc19a2, Acot6, Cd4, Il17ra, Syngap1, Lipo2, Mt1, Abcb9, Alpk2, Tnfrsf26, Lrrtm2, Insl3, Dusp6,
Gm10297, H2ax, Clcf1, Rgcc, 1810049J17Rik, Usp27x, mt-Co1, Cyb5r3, Epha2, Rnf126, Yy2, Treml2, Enkd1, H2aj, Epor, Gad1, Mctp2, Hip1r, Smim24, Gm10642, Gm4366, Irf8, Ifitm3, Cenpb, Dglucy,
Gm13597, Acmsd, Ddx25, Coprs, Ldlrap1, Hes6, Hdac5, Chrnb2, Ifitm2, Sbno2, Ccr5, Ankrd9, Gm28900, mt-Co3, Dennd3, Ankrd24, Rbck1, Slc7a4, Sox5, Plec, Endog, Chst14, Gm7666, Vma22, H3c15,
Ap5z1, Cdkn1a, Capn11, Proser2, Traj3, Rpl17-ps5, B3gnt8, Rai1, Cdh23, Six5, Aldh4a1, Mplkip, Cyp11a1, Abhd8, Tmem198, Pls3, Aldh2, Gm28778, H2-T11-ps, Dpep2, Jag2, Gm12338, Galnt2, Zfp968-ps, Llgl1

Down-regulated or lower (250):
1810062G17Rik, 2410024N13Rik, 4921524J17Rik, Abhd10, Abhd12, Abhd17c, Ache, Acp3, Actr2, Adnp, Ahcyl, Akr1b10, Anp32b, Anp32e, Anxa11, Aoc1, Appbp2, Aqp3, Arhgap29, Arhgef3, Asns, Atp1b1, BC023829, Bccip, Brdt,
Btg3, Cacna1g, Cars1, Ccdc50, Ccl20, Ccr6, Cd44, Cd74, Cebpg, Cenpq, Cep95, Cetn3, Chrna1, Cibar1, Cmah, Cnot6, Coro2a, Crybg3, Csf2, Ctxn1, Cul5, Cxcl3, D030056L22Rik, D5Ertd579e, Dbt,
Ddx21, Dennd4a, Dip2c, Dynlt1b, Dynlt2a2, Dynlt4, Ect2, Eif2a, Eif2s2, Eif3j2, Eif5a2, Fam124b, Fam89a, Fam91a1, Fh1, Fjx1, Fsaf1, Furin, Fut8, G0s2, Gabrg1, Galnt3, Gar1, Glce, Glmn,
Glod4, Gm10145, Gm10241, Gm10277, Gm10392, Gm10509, Gm10705, Gm12112, Gm12397, Gm13292, Gm13394, Gm13433, Gm15443, Gm15542, Gm20482, Gm21092, Gm21985, Gm28036, Gm3055, Gm38393, Gm43064, Gm6505, Gm9493, Gm9845, Gm9903,
Golim4, Gpatch2, Gpd2, Gramd2b, Hat1, Hdgfl3, Hebp1, Hecw2, Hells, Herc4, Hirip3, Hmga2, Hnrnpab, Cpd, Hpf1, Hspa4l, Hsph1, Hunk, Hus1, Hycc1, Iah1, Idh3a, Idi1-ps1, Ifit3, Igfbp7,
Il17a, Il17f, Il1r1, Inpp5b, Intu, Itpripl2, Kansl2, Kcnk10, Kctd6, Kpna2-ps, Krt83, Lad1, Dld, Lias, Lrrcc1, Lsm5, Lta, Lyrm4, Mapk14, Marcksl1, Mast4, Mbtps2, Memo1, Mipol1, Mrpl12,
mt-Co2, Nasp, Ndufb4, Nebl, Niban1, Nmd3, Nmnat3, Nop14, Nox1, Nucleolin, Nudcd1, Nudt4, Nxt2, Oasl1, Orc4, Oxsm, P2ry10b, Pals2, Pbld2, Pcnx4, Pde6d, Pde8a, Pgk1-rs7, Phf11b, Phf11d,
Pinx1, Plek, Plin2, Plscr1, Polb, Porcn, Ppig, Ppp1r7, Pram1, Prss53, Psma1, Ptpn5, Rad54b, Rbbp8, Rbmx2, Rnaset2a, Rnf115, Rnf8, RP23-325D10.3, RP24-77E13.10, Rpl17-ps8, Rpl22l1, Rpl3-ps1, Rpl5, Rpp40,
Rps13-ps1, Rps13-ps2, Rps16, Rps18-ps6, Rps7-ps3, Rwdd4a, Rxylt1, Sephs1, Serpinc1, Sgo1, Slc23a2, Slc26a2, Slc60a2c, Slc7a1, Smn1, Snrnp48, Spc25, Svop, Taf1d, Tbc1d30, Tbpl1, Tdrkh, Tenm4, Terf1, Tespa1,
Tgfa, Timd2, Timm23, Tmem141, Tmem176a, Tmem176b, Tmem91, Tox, Traj4, Trav13n-1, Trav16n, Trip6, Ttll10, Twf1, Txn2, Upf3b, Upp1, Utp6, Xpo7, Zan, Zc3h8, Zfhx2, Zfp300, Zfp383, Zfp708
